# Scleroderma C0011644 human GSE1724 sample 155

Organism: Homo sapiens
Source: Enrichr library Disease Perturbations from GEO
Set type: genes differentially expressed in disease samples or models against controls
Resource: http://www.ncbi.nlm.nih.gov/geo/

Up-regulated or higher (411):
ACP1, ACTA2, ACTG2, ACTN1, ACTR3, ADD3, ADH1A, ADH1B, ADH1C, ADH5, AEBP1, AGPAT1, AKR1B1, AKR1C3, ALDH2, ANGPTL2, ANXA5, ANXA6, AP2S1, AP3S1, APEX1, APLP2, APP, ARF3, ARF4,
ARHGDIA, ARID5B, ARL2BP, ARPC2, ASPH, ATF4, ATP1B3, ATP5F1A, ATP5F1C, ATP5PD, ATP6V0D1, ATP6V1A, BASP1, BDKRB2, BECN1, BGN, BMP4, BNIP3L, BTG1, C1S, CALD1, CALM2, CALM3, CALR, CALU,
CANX, CAP1, CAPN2, CAPZB, CASC3, CAVIN1, CCL11, CCND1, CCNG1, CCNI, CCT2, CD99, CDH11, CDIPT, CDKN1A, CEMIP, CHD3, CHN1, CIRBP, CLEC3B, CLIC4, CLSTN1, CLTA, CNIH1, COL15A1,
COL1A1, COL1A2, COL3A1, COL5A2, COL6A1, COL6A2, COPA, COPS6, COX6A1P2, COX6B1, COX7A1, CS, CSNK1D, CSNK2B, CSTB, CTBP1, CTDNEP1, CTDSP2, CTSC, CXCL12, CYBA, DAAM2, DAB2, DAP, DAZAP2,
DCTD, DDB1, DDR2, DDX17, DDX5, DEGS1, DEK, DOCK1, DPYSL2, DSTN, DUT, DYNC1I2, DYNLL1, ECM1, EEF1A2, EEF1B2, EEF1G, EIF3F, EIF3G, EIF4A2, EIF4B, EIF4G2, EIF4H, EIF5, EMILIN1,
ENG, ENO1, EPAS1, EPB41L3, ETHE1, EXT1, F2R, FAP, FARP1, FAT1, FBL, FBLN2, FBLN5, FBN1, FBN2, FEZ2, FGFR1, FGFR4, FHL1, FHL2, FIP1L1, FKBP1A, FMO3, FOXF1, FOXF2,
FST, FTO, FZD2, GABARAPL1, GANAB, GARS1, GAS1, GDF10, GLB1, GLO1, GLUL, GNAI2, GNG10, GNG11, GPC1, GRINA, GSN, GSTO1, GTF2IP1, H3P6, HADHB, HBG2, HDGF, HEG1, HINT1,
HLA-A, HLA-C, HMGN1, HMGN2, HNRNPK, HPCAL1, HSP90AA1, HSP90AB1, HSPA5, HSPA8, HSPD1, IARS1, ID1, ID2B, ID3, IFITM2, IGFBP4, IGFBP5, IL1R1, IL6ST, ILK, ISLR, JAK1, KARS1, KDELR1,
KIDINS220, LAMA4, LAMB1, LAMC1, LAPTM4A, LASP1, LDHA, LDHB, LEPROT, LITAF, LOC100507620, LOXL1, LOXL2, LPAR1, LTBP4, LUM, LYPLA2, MARCKS, MARCKSL1, MDH1, MFAP2, MFAP4, MGAT1, MIF, MLEC,
MME, MMP1, MORF4L2, MSN, MXRA5, MYL12A, MYL9, MYLK, MYO1B, MYOF, NARS1, NBPF9, NCKAP1, NCOA4, NDUFB1, NDUFC1, NFE2L2, NID1, NID2, NONO, NPM1, NQO1, NR2F1, NR2F2, NUCLEOLIN,
OAT, OTUB1, PABPC1, PALLD, PAM, PARK7, PARVA, PCBP2, PCDHGA9, PCNA, PDGFRA, PDGFRB, PDLIM1, PEA15, PFKM, PFN1, PFN2, PGAM1, PGD, PGRMC1, PHB2, PI4KAP2, PLAT, PLD3, PLPP1,
PLPP3, PLXNB2, PMP22, POSTN, PPP1CC, PPP2CB, PPP2R1A, PRDX1, PRKAR1A, PRNP, PRRX1, PSMB1, PSMB2, PSMB5, PSMD10, PSMD2, PTDSS1, PTGDS, PTGS1, PTK7, PTMA, PTMS, PTN, PXDN, RAC1,
RAD21, RAN, RARRES1, RARRES2, RBM3, RCN1, RHOA, RING1, RND3, RNF187, RPL22, RPL23, RPS6, RRAGA, RTL8C, RTN4, S100A11, S100A4, SASH1, SDC1, SDC3, SELENBP1, SEPTIN11, SEPTIN2, SERPINF1,
SERPINH1, SET, SGCE, SHC1, SKP1, SLC1A5, SLC25A3, SLC25A46, SNRNP70, SNRPB, SNX3, SOD1, SPARC, SPCS2P4, SPTLC1, SRP9, SRPX, SRSF2, SRSF3, SSR1, SSR2, STARD7, STIP1, STK24, STOM,
STOML2, SUMO1, SUMO2, SVEP1, TACC1, TAGLN2, TALDO1, TAX1BP3, TBC1D2B, TCF12, TCF21, TEX261, TFPI, TGFBI, TGFBR2, THBS1, TIMP3, TKT, TLE5, TMBIM6, TMED2, TMED9, TMEM123, TMEM158, TMEM259,
TMEM47, TNFRSF1A, TOB1, TPM1, TPM4, TPST1, TRAM2, TRIM28, TRIO, TSPAN5, TUBA1A, TUBA1B, TUFM, TXN, TXNRD1, UBA1, UBB, UBE2E3, UGDH, UQCRQ, VCAN, VCL, VCP, WDR1, WDR18,
WNT5A, XPO6, XRCC5, YBX1, YWHAH, YWHAQ, YWHAZ, ZBED1, ZEB1, ZFP36L2, ZYX

Down-regulated or lower (189):
ABLIM3, ACTB, ACTG1, ALDOA, ANXA2P3, ASS1, ATP5ME, BST2, CCDC85B, CCN2, CCN5, CD151, CD81, CD9, CEBPD, CFB, CHD4, CHMP2A, CLIC1, CLU, COL4A1, COL4A2, COL6A3, COX6C, CRIP2,
CSRP1, CTSA, CXCL1, CXCL2, CXCL3, CXCL6, CXCL8, DENND2B, DEPP1, DRAP1, EEF1A1, EEF1D, EEF2, ELN, EMP3, ENC1, ERP29, ETFB, FADS2, FAU, FLNA, FTH1, FTL, G0S2, GAL,
GEM, GFPT2, GJA1, GPX1, GSTP1, H2AC18, HMGA1, HSPB1, HTRA1, IER3, IFI27, IFI35, IFI44L, IFIT1, IFIT3, IFITM1, IFITM3, IFNGR2, IGFBP3, IGFBP7, IL6, ISG15, ITGA7, JUND, LAMP1,
LGALS1, LGALS3, LGALS3BP, LMNA, LOC642817, LTBP2, LY6E, MAFF, MDK, MFGE8, MT1A, MT1B, MT1E, MT1F, MT1G, MT1H, MT1M, MT1X, MT3, MX1, MYH9, NDUFA1, NFE2L1, NFKBIA, NINJ1,
NME1-NME2, NME2, NNMT, NT5E, NUPR1, PHLDA1, PLP2, POLR2L, PRDX2, PSAP, PSMA6, PTX3, QSOX1, RAB13, RELN, RGS2, RPL10, RPL11, RPL12, RPL13A, RPL17, RPL19, RPL23A, RPL27, RPL27A,
RPL28, RPL29, RPL31, RPL34, RPL35, RPL36A, RPL38, RPL4, RPL41, RPL8, RPL9, RPLP0, RPLP1, RPS10, RPS12, RPS14, RPS15, RPS17, RPS18, RPS19, RPS2, RPS23, RPS24, RPS27, RPS27A,
RPS28, RPS29, RPS3, RPS3A, RPS4X, RPS4Y1, RPS5, RPS8, RPSA2, RRAD, S100A10, SAT1, SEMA3C, SEPTIN9, SERPINE2, SFI1, SFRP1, SLC39A14, SLC7A5, SOD2, SQSTM1, STAT1, SYNPO, TAPBP, TIMP1,
TMSB4X, TNFAIP3, TNFAIP6, TNIP1, TOMM7, TPM2, TPT1, TSC22D1, TSPO, TUBB3, UBC, UBE2L6, UCHL1, WTAP

Study: GSE1724
